# LJP008 PC3 24H-(-)-JQ1-10

Organism: Homo sapiens
Source: Enrichr library LINCS L1000 Chem Pert
Set type: genes differentially expressed after treatment with a drug or compound
Resource: https://clue.io/

Up-regulated or higher (54):
ODC1, ZBTB18, H2BC5, EPHX1, PNKP, TGFA, TRAM2, SERPINB4, NR4A1, NR4A3, ZFP36, RPS4Y1, CELF2, PRKACB, RAB4A, H1-2, PEG3, NPTX2, GEM, CIT, PTGER4, H2BC21, TMSB15A, PRKAR2B, LAMP3,
CIRBP, ALDOA, CRISPLD2, E2F2, CLGN, GRAMD4, SLC4A4, COL4A3, DUOX2, SGPP1, DDX3Y, OPN3, NR4A2, ADCY9, CALM1, TUSC3, PTPRD, CCDC92, SERPINB3, H2AC6, DLC1, H2BC9, CEP15, HBB, CALCA,
CEACAM7, MTSS1, HHEX, PARM1

Down-regulated or lower (45):
- CDC42 (cell division cycle 42)
- VCAN (versican)
- NME1 (NME/NM23 nucleoside diphosphate kinase 1)
- CCDC86 (coiled-coil domain containing 86)
- MRPS2 (mitochondrial ribosomal protein S2)
- CALD1 (caldesmon 1)
- MYCBP (MYC binding protein)
- NIBAN1 (niban apoptosis regulator 1)
- F3 (coagulation factor III, tissue factor)
- NPEPL1 (aminopeptidase like 1)
- MT1E (metallothionein 1E)
- PSMB5 (proteasome 20S subunit beta 5)
- FOXG1 (forkhead box G1)
- MAGEA3 (MAGE family member A3)
- SORL1 (sortilin related receptor 1)
- S100A4 (S100 calcium binding protein A4)
- IGFBP3 (insulin like growth factor binding protein 3)
- POSTN (periostin)
- DEPTOR (DEP domain containing MTOR interacting protein)
- ID2 (inhibitor of DNA binding 2)
- LAMA3 (laminin subunit alpha 3)
- CHAC1 (ChaC glutathione specific gamma-glutamylcyclotransferase 1)
- HP (haptoglobin)
- GBP2 (guanylate binding protein 2)
- F5 (coagulation factor V)
- XIST (X inactive specific transcript)
- PSMB8 (proteasome 20S subunit beta 8)
- BCL2A1 (BCL2 related protein A1)
- PIK3R1 (phosphoinositide-3-kinase regulatory subunit 1)
- SERPINE2 (serpin family E member 2)
- PRSS2 (serine protease 2)
- DHRS3 (dehydrogenase/reductase 3)
- EXOSC4 (exosome component 4)
- ARHGDIB (Rho GDP dissociation inhibitor beta)
- NMI (N-myc and STAT interactor)
- MMP7 (matrix metallopeptidase 7)
- KIF14 (kinesin family member 14)
- CNN1 (calponin 1)
- GOLGA8A (golgin A8 family member A)
- PARP2 (poly(ADP-ribose) polymerase 2)
- MGST2 (microsomal glutathione S-transferase 2)
- RFTN1 (raftlin, lipid raft linker 1)
- PRKCH (protein kinase C eta)
- EPHA3 (EPH receptor A3)
- CSTA (cystatin A)
